# Methylprednisolone succinate_COLO 205

Organism: Homo sapiens
Source: Harmonizome dataset Tahoe Therapeutics Tahoe 100M Perturbation Atlas
Set type: drug perturbation
Association: gene-drug perturbation associations by differential expression of gene following drug perturbation
Measurement: gene expression by RNA-seq

Methylprednisolone succinate perturbation in COLO 205 cell line (Tahoe Therapeutics)

Increased expression (100):
- LMO7 (LIM domain 7)
- HSP90B1 (heat shock protein 90 beta family member 1)
- DSCAM (DS cell adhesion molecule)
- MBNL2 (muscleblind like splicing regulator 2)
- HSPA5 (heat shock protein family A (Hsp70) member 5)
- BTBD9 (BTB domain containing 9)
- CYP3A5 (cytochrome P450 family 3 subfamily A member 5)
- EFNB2 (ephrin B2)
- SPTBN1 (spectrin beta, non-erythrocytic 1)
- CANX (calnexin)
- GFPT1 (glutamine--fructose-6-phosphate transaminase 1)
- MGAT5 (alpha-1,6-mannosylglycoprotein 6-beta-N-acetylglucosaminyltransferase)
- RUNX1 (RUNX family transcription factor 1)
- PHF3 (PHD finger protein 3)
- DNAJC15 (DnaJ heat shock protein family (Hsp40) member C15)
- BCLAF1 (BCL2 associated transcription factor 1)
- EHF (ETS homologous factor)
- SEC31A (SEC31 homolog A, COPII component)
- P4HA1 (prolyl 4-hydroxylase subunit alpha 1)
- GOLGB1 (golgin B1)
- SMAD3 (SMAD family member 3)
- UBR2 (ubiquitin protein ligase E3 component n-recognin 2)
- RNF43 (ring finger protein 43)
- SEC24D (SEC24 homolog D, COPII component)
- NRIP1 (nuclear receptor interacting protein 1)
- SHB (SH2 domain containing adaptor protein B)
- ARHGAP32 (Rho GTPase activating protein 32)
- MEIS2 (Meis homeobox 2)
- H1-0 (H1.0 linker histone)
- RBM39 (RNA binding motif protein 39)
- FAT1 (FAT atypical cadherin 1)
- PRELID2 (PRELI domain containing 2)
- GRK3 (G protein-coupled receptor kinase 3)
- KIF16B (kinesin family member 16B)
- INTS6 (integrator complex subunit 6)
- FNDC3A (fibronectin type III domain containing 3A)
- CPEB4 (cytoplasmic polyadenylation element binding protein 4)
- AFF1 (ALF transcription elongation factor 1)
- MCTP2 (multiple C2 and transmembrane domain containing 2)
- NDRG1 (N-myc downstream regulated 1)
- ARGLU1 (arginine and glutamate rich 1)
- COG6 (component of oligomeric golgi complex 6)
- DNAJC3 (DnaJ heat shock protein family (Hsp40) member C3)
- P4HB (prolyl 4-hydroxylase subunit beta)
- DST (dystonin)
- IFNGR1 (interferon gamma receptor 1)
- UBL3 (ubiquitin like 3)
- SQSTM1 (sequestosome 1)
- TBL1XR1 (TBL1X/Y related 1)
- PDIA4 (protein disulfide isomerase family A member 4)
- SUCO (SUN domain containing ossification factor)
- RHOBTB3 (Rho related BTB domain containing 3)
- PJA2 (praja ring finger ubiquitin ligase 2)
- TC2N (tandem C2 domains, nuclear)
- PDIA3 (protein disulfide isomerase family A member 3)
- SMC4 (structural maintenance of chromosomes 4)
- HDLBP (high density lipoprotein binding protein)
- AHI1 (Abelson helper integration site 1)
- HIVEP3 (HIVEP zinc finger 3)
- NCKAP5 (NCK associated protein 5)
- ANXA2 (annexin A2)
- DSPP (dentin sialophosphoprotein)
- ERO1A (endoplasmic reticulum oxidoreductase 1 alpha)
- GPRC5A (G protein-coupled receptor class C group 5 member A)
- PLOD2 (procollagen-lysine,2-oxoglutarate 5-dioxygenase 2)
- LRCH1 (leucine rich repeats and calponin homology domain containing 1)
- OGA (O-GlcNAcase)
- SPRED1 (sprouty related EVH1 domain containing 1)
- ST14 (ST14 transmembrane serine protease matriptase)
- TNFRSF10B (TNF receptor superfamily member 10b)
- CMIP (c-Maf inducing protein)
- TMTC2 (transmembrane O-mannosyltransferase targeting cadherins 2)
- TENT2 (terminal nucleotidyltransferase 2)
- FNIP1 (folliculin interacting protein 1)
- SREBF2 (sterol regulatory element binding transcription factor 2)
- PTBP3 (polypyrimidine tract binding protein 3)
- ARRDC3 (arrestin domain containing 3)
- CDHR2 (cadherin related family member 2)
- UTY (ubiquitously transcribed tetratricopeptide repeat containing, Y-linked)
- AP3B1 (adaptor related protein complex 3 subunit beta 1)
- DHRS3 (dehydrogenase/reductase 3)
- TSC22D2 (TSC22 domain family member 2)
- TOP2A (DNA topoisomerase II alpha)
- ZMYM2 (zinc finger MYM-type containing 2)
- CALU (calumenin)
- RNF149 (ring finger protein 149)
- YWHAZ (tyrosine 3-monooxygenase/tryptophan 5-monooxygenase activation protein zeta)
- APLP2 (amyloid beta precursor like protein 2)
- KDM3A (lysine demethylase 3A)
- AHNAK (AHNAK nucleoprotein)
- ACBD3 (acyl-CoA binding domain containing 3)
- DIS3 (DIS3 exosome endoribonuclease and 3'-5' exoribonuclease)
- ABHD2 (abhydrolase domain containing 2, acylglycerol lipase)
- COPB1 (coat protein complex I subunit beta 1)
- ESYT2 (extended synaptotagmin 2)
- EZR (ezrin)
- ATP2C2 (ATPase secretory pathway Ca2+ transporting 2)
- TUFT1 (tuftelin 1)
- ERRFI1 (ERBB receptor feedback inhibitor 1)
- STK24 (serine/threonine kinase 24)

Decreased expression (100):
- LCN2 (lipocalin 2)
- LYZ (lysozyme)
- B2M (beta-2-microglobulin)
- TPT1 (tumor protein, translationally-controlled 1)
- EPSTI1 (epithelial stromal interaction 1)
- PTMA (prothymosin alpha)
- IFI6 (interferon alpha inducible protein 6)
- SP100 (SP100 nuclear body protein)
- RABGAP1L (RAB GTPase activating protein 1 like)
- STS (steroid sulfatase)
- IFIT3 (interferon induced protein with tetratricopeptide repeats 3)
- VCL (vinculin)
- FTL (ferritin light chain)
- MX2 (MX dynamin like GTPase 2)
- IFI27 (interferon alpha inducible protein 27)
- RIGI (RNA sensor RIG-I)
- HLA-B (major histocompatibility complex, class I, B)
- MX1 (MX dynamin like GTPase 1)
- TMSB10 (thymosin beta 10)
- RPL35A (ribosomal protein L35a)
- PLA2G2A (phospholipase A2 group IIA)
- GMDS (GDP-mannose 4,6-dehydratase)
- SYNE2 (spectrin repeat containing nuclear envelope protein 2)
- RNF213 (ring finger protein 213)
- RPS6 (ribosomal protein S6)
- HSP90AA1 (heat shock protein 90 alpha family class A member 1)
- LOC102724023 (glutamine amidotransferase class 1 domain containing 3B)
- TMC5 (transmembrane channel like 5)
- GCLC (glutamate-cysteine ligase catalytic subunit)
- RPL23 (ribosomal protein L23)
- NPSR1 (neuropeptide S receptor 1)
- XAF1 (XIAP associated factor 1)
- C6orf132 (chromosome 6 open reading frame 132)
- CHST11 (carbohydrate sulfotransferase 11)
- IFIT2 (interferon induced protein with tetratricopeptide repeats 2)
- RPL7L1 (ribosomal protein L7 like 1)
- ACTG1 (actin gamma 1)
- FTH1 (ferritin heavy chain 1)
- HLA-A (major histocompatibility complex, class I, A)
- PKM (pyruvate kinase M1/2)
- TSHZ2 (teashirt zinc finger homeobox 2)
- RPL34 (ribosomal protein L34)
- IFITM3 (interferon induced transmembrane protein 3)
- MT2A (metallothionein 2A)
- RPS19 (ribosomal protein S19)
- PMP22 (peripheral myelin protein 22)
- IGFBP3 (insulin like growth factor binding protein 3)
- RPS8 (ribosomal protein S8)
- RPL31 (ribosomal protein L31)
- JUN (Jun proto-oncogene, AP-1 transcription factor subunit)
- DDX60L (DExD/H-box 60 like)
- ATP11A (ATPase phospholipid transporting 11A)
- SLC38A1 (solute carrier family 38 member 1)
- ISG15 (ISG15 ubiquitin like modifier)
- RPS12 (ribosomal protein S12)
- GAPDH (glyceraldehyde-3-phosphate dehydrogenase)
- ABCA1 (ATP binding cassette subfamily A member 1)
- EIF2AK2 (eukaryotic translation initiation factor 2 alpha kinase 2)
- RPS29 (ribosomal protein S29)
- RPS27 (ribosomal protein S27)
- RPS24 (ribosomal protein S24)
- RSAD2 (radical S-adenosyl methionine domain containing 2)
- ZMYND8 (zinc finger MYND-type containing 8)
- POTEF (POTE ankyrin domain family member F)
- N4BP2L2 (NEDD4 binding protein 2 like 2)
- RPLP1 (ribosomal protein lateral stalk subunit P1)
- EGR1 (early growth response 1)
- EPHB2 (EPH receptor B2)
- MAP3K5 (mitogen-activated protein kinase kinase kinase 5)
- MAML2 (mastermind like transcriptional coactivator 2)
- PLSCR1 (phospholipid scramblase 1)
- RPS3 (ribosomal protein S3)
- RAB7A (RAB7A, member RAS oncogene family)
- RPL37A (ribosomal protein L37a)
- STAT1 (signal transducer and activator of transcription 1)
- NT5C2 (5'-nucleotidase, cytosolic II)
- SSH2 (slingshot protein phosphatase 2)
- RPL36A (ribosomal protein L36a)
- RPL37 (ribosomal protein L37)
- EIF1 (eukaryotic translation initiation factor 1)
- RPL26 (ribosomal protein L26)
- TNFSF10 (TNF superfamily member 10)
- MUC20 (mucin 20, cell surface associated)
- CST3 (cystatin C)
- PARP14 (poly(ADP-ribose) polymerase family member 14)
- IMMP2L (inner mitochondrial membrane peptidase subunit 2)
- LLGL2 (LLGL scribble cell polarity complex component 2)
- ETV6 (ETS variant transcription factor 6)
- TNS4 (tensin 4)
- MPHOSPH8 (M-phase phosphoprotein 8)
- RPL28 (ribosomal protein L28)
- RPL11 (ribosomal protein L11)
- RPL19 (ribosomal protein L19)
- S100P (S100 calcium binding protein P)
- KTN1 (kinectin 1)
- NFE2L2 (NFE2 like bZIP transcription factor 2)
- RPLP0 (ribosomal protein lateral stalk subunit P0)
- RPS17 (ribosomal protein S17)
- RPL9 (ribosomal protein L9)
- LIMA1 (LIM domain and actin binding 1)
